MCF7 CYCLOCYTIDINE HCL 10UM 24H
Homo sapiens, Enrichr library Sciplex Drug Perturbation Signatures 2025

Set type: genes differentially expressed after treatment with a drug or compound
Resource: https://jaspar.elixir.no/

Up-regulated or higher (499):
LY6E IL13RA1 AKAP11 SEZ6L2 BRCA2 PHACTR4 STRN3 ZDHHC3 NBEAL1 OGA HELZ2 TMEM64 REEP3 SLCO3A1 PKM PPP1R13L RAD51C DNM2 RACK1 ACOX1 BTBD1 GRHL2 SIDT1 GPHN FLNA
AP2S1 CUEDC1 PTPN13 NDUFV1 MIMS2 LDLRAD4 CENPK ADGRV1 SLC39A6 RPS3 COBLL1 BMP7 SCAPER SQLE TBC1D8 VGLL4 DCAF5 NPAS3 MAVS TRIP11 PSMD1 BRIP1 LRCH3 WSB1 STAP2
ZKSCAN1 NCAPG2 ARPC2 SEC61A1 CRTC3 VPS45 NSD3 REEP5 ASAP1 SNTB2 PRLR RPN2 UBTF BRCA1 ZFP36L1 RNF115 SPICE1 ATP5MG TXNIP ERBB4 RAB22A H2AZ1 CTDSPL2 USP3 LOC112694756
MYO9A CDC27 MAGI3 H3-3B CDK6 PARP14 KRT80 MALRD1 KIAA0319L DCDC2 TACC1 WWTR1 GDE1 SLF2 TANC2 MRPL41 SUGP2 DDB2 RNF213 HACD3 SNX14 HELZ GRSF1 TUBB4B GTF2IRD1
ARID5B MRTFA HSP90AA1 KTN1 RPS21 MYO16 BPTF RPL5 HIP1 CPA6 ADAR GOLGA4 EIF3A CCDC14 HIF1A HRNR MARCHF6 TMBIM6 TM9SF3 NHS G3BP1 TSTD1 CEP128 SPTSSB RPL30
BRWD1 NCOA3 CYRIB RERE CAPNS1 ATG2B APBB2 RMND5B RPS4X PRKRIP1 HDLBP CACNA1C SERPINA3 CDV3 CDC5L FAM120B MECOM NAP1L1 SLC25A21 CIP2A ITGB4 ANKS1B SH3D19 MYO1B TASOR2
FAU ARL6IP1 MBTD1 ZNF839 PSMD6 CDT1 CSNK1G2 DIP2A BASP1 KLHDC2 QSOX1 WDR81 DSPP MTA3 SRSF9 CCNL2 CAPN1 SLC7A5 NPNT SYNGR2 ZFX RRBP1 PCLAF GSK3B ZMYND8
ANK3 PPIC PTPN1 WDFY1 MZT2B ACTG1 GLG1 ATF7IP TTPAL SPECC1 PCED1B PCNX2 TMEM150C ITPRID2 MACROD2 S100A10 ZFAND6 PTPN4 RPLP2 POLE2 GALNT10 ASCC3 GMPS TUBB NEDD4L
MTMR3 SPPL2A TSC22D2 ZNF367 LITAF TMX4 NPEPPS USP8 DST ARSD BAZ1B PPP2R5C MBNL1 RBBP8 PRKCSH OGDH PRMT2 PRR11 N4BP2L2 ABCC3 SYT10 PRRC2C ZNF292 ARSG PRKDC
RPL37A DNAJC22 CHD9 GCC2 PITPNC1 HIPK2 TUG1 GINM1 TFF1 CDC14A DHTKD1 SLC7A2 LRCH1 PIP5K1A CDPF1 TUSC3 DSG2 ECE1 ZNF638 RNF150 WWC1 KAZN RCOR1 UBE2H RPS6KA5
CBFA2T2 DHX40 DOCK5 TPT1 PMEPA1 MICU1 SACK1B PLEKHH2 RPL18 HSPA5 ZNF217 PHC3 MXD4 ADNP CERS6 SIVA1 SFXN5 SF3B4 RDX AKAP9 MKI67 CENPP MLPH EEF1A2 GRN
TOB1 CST3 ACSL3 SCFD1 DNA2 RPL3 ITGB5 POLR1A UBE2B GAPDH USP7 CKAP4 PLOD2 COX8A RPS2 SDC4 DAAM1 EMSY RNF216 ROCK2 APP ARHGEF3 GINS1 ABCA12 CYB561
MAP4K5 IER3 GNAI2 ADIPOR2 PCNX4 HLCS NF1 QPRT RPS5 PCSK6 PAFAH1B1 HS6ST3 NRP1 RPL8 NEBL NFATC2IP LNPEP CROT PSD3 CBX5 ATRX WIPF1 HDGFL3 RAD51B PRR14L
MBTPS1 GNAS VPS13C PDXK ARHGAP12 LRP10 RPS9 TAPBP SUSD6 PLEKHA6 RPL15 SOAT1 KMT2A KDELR1 ENPP1 RNFT1 ITM2B BRI3BP PTPRA CD63 ELP2 ELK4 PRKCI CYP1B1 CSTF3
ASXL2 NSMCE2 MAP3K20 INPP4B DECR1 NIPBL WDR59 IPO7 RPL7A MDK SAV1 GRIK5 FOXM1 DSCAM MED13 SERINC5 GPRC5A GNGT1 EIF2AK2 CHPF TUBA1B CD151 ARL15 BOD1L1 EEF1A1
SLC9A7 NOTCH3 TFRC SLC25A24 ABCA5 FMR1 ORC5 COX6C HINT1 PPDPF NVL SNRNP200 RPLP0 BRD4 PPP1R13B AGPAT3 SQSTM1 SKIL MARVELD2 CTSB NPLOC4 MIGA1 PTK2 PERP COL4A5
LGALS3 TXLNA MDM2 TUBA1A RPL32 MYO5C ICA1 RRM1 ATAD2 RPS8 DICER1 FUT8 STAT1 PAWR CACNA1D SLC35E1 CEP350 ZNF710 MYBL2 SOS2 PPL ATP9A TOP6BL CTNND2 DOK7
SYNE2 DHX32 SLC12A2 PRSS23 GRAMD1A TCEAL4 VEZF1 RPS29 SYCP2 PPM1D VMP1 SYT12 TRIM56 SEMA3B BCAP31 EIF4B LDHA TOM1L2 TRPM7 PTP4A2 CALM1 CCND1 SCAMP2 SMAD3 SEMA3C
SESN1 RPLP1 MLEC NKTR OSBPL9 FXYD3 N4BP3 STK38 CCN5 REV3L PPP1R12A FANCI KDM5B CALM2 RPL28 NOTCH2 RAPGEF2 ORAI2 PABPC1 YEATS2 HSPD1 CYBA PPFIA1 NT5C2 RPS14
ERRFI1 HDAC8 MGME1 HNRNPC GALNT6 KYNU SETX BCAS1 CPLANE1 MARK3 XIAP EYA2 GDNF RPS6KB1 DGKH TUBD1 STX16 ANKRD28 PACS1 POGZ CDCA4 PTPRK TOR1AIP2 SERP1

Down-regulated or lower (500):
GULP1, PCDH7, UBR2, SVIL, URGCP, IFI6, PCYT1A, EZH2, EHMT1, PNPT1, TMED9, RPS15, SYTL2, TBC1D9, TRERF1, WDR33, LMNA, CD9, CLNS1A, USP22, RBM19, ENO1, CCDC88C, RBBP7, SMC4,
EIF2S1, ARHGDIA, ZNF516, GALNT18, TRAPPC10, RABGAP1L, EP300, TRIM24, YWHAZ, EMP2, TRIM25, SIPA1L3, FBXL20, LRBA, EZR, EEIG1, PKP4, MYO10, RSRC1, SLC35E2B, R3HCC1L, SPOP, UST, XXYLT1, CTNNA1,
SMG7, HS6ST1, TPI1, LRP1B, ACTN1, UBC, NPRL3, CHD6, ARHGAP35, HS3ST3A1, DDHD1, HM13, BCAS3, GPC6, RPRD1A, AURKAIP1, PER2, BAZ1A, ACBD6, KRT8, RBM3, SMIM44, PTTG1IP, ARHGEF10L, IMMT,
JMJD1C, TAOK3, LRIF1, UBE3A, TMPO, CCDC122, PUM3, PCBP3, LAMA5, KAT6B, SRRM2, ECD, TRIM33, TESK2, FAM168A, UGDH, WDR20, NUP58, PPP4R3B, RASSF8, CUL3, PAN3, ANKRD11, IGFBP5, CPT1A,
HNRNPK, DTNB, PDS5A, DAPK3, SIK3, YWHAB, RBM6, SRPK2, ELOF1, ACTN4, TRAP1, PLXDC2, CAMKMT, MARCHF1, LCORL, PTPRG, PRMT1, CACNG4, GATAD2B, SP3, FARS2, HSPB1, RALGPS1, BCL2, SNX29,
SMYD3, CREBBP, PPP3CA, PICALM, AP3D1, ASH1L, FAM193A, QTMAN, GALK2, DDX56, TRIM37, ZNRF1, ZNF331, TRA2B, TMED10, VKORC1L1, KLF6, UTP4, AP3B1, PITPNA, KMT2C, MCCC2, ZRANB3, ZFP64, ISOC1,
SHISA9, PBX3, SLTM, DLC1, ANKRD17, COG5, PARD3B, TPBG, TCF20, KIF20B, TMEM192, TRA2A, UBAC2, CAMTA1, BTBD7, EXOC4, DIO2, NBAS, CDC73, CRADD, LYRM4, VCL, TBC1D5, ZSWIM6, KRT19,
RPS27, SND1, ATXN1, RBPMS, PRKCE, KPNA3, HNRNPA1, LDLRAD3, HNRNPA3, TNPO1, LARP4B, AK1, CEP15, LYPLA1, TPD52L1, STK39, NR2F2, CAMK2D, TYW1B, TLK1, UBE3C, SLC35D2, SLC1A5, PATJ, DAG1,
VCP, HECTD1, CA12, CC2D1A, EXOC6B, H2BC8, H2AJ, STK24, KANSL1L, DOCK1, CSDE1, RPS19, METTL2B, RCL1, H1-10, HNRNPR, AURKA, LSM14A, GSE1, DYNC1H1, TENM3, RAB10, STX5, TAF4, NFX1,
SULF2, NHERF1, SYPL1, JAK2, TMEM132A, ZNF236, CSNK1A1, CREB1, ARK2N, CDKAL1, VPS13B, MEIS1, TMOD3, R3HDM2, SLC25A43, TPM1, MDN1, ATP9B, IFT43, ERBIN, CTCF, TSC1, XBP1, NOL10, SCLT1,
ADCY1, THOC1, HIVEP1, THSD4, EPHA7, DCTN2, CDC42SE2, CAPZA1, MYL12B, ERCC3, MCU, LDLR, ITFG1, FBXL17, TAOK1, DNAJC1, STARD10, AKAP10, JARID2, CA2, UBAP2, FREM2, DLG5, BCAS4, MTHFD1L,
BSG, CHMP2B, PRUNE1, RSRP1, KHDRBS1, SYNCRIP, NCOA2, RREB1, WEE1, VPS13A, ROBO1, BCLAF1, FANCC, CDK13, JUP, HMGB1, TGOLN2, SYT1, IMMP2L, ADAMTS19, NOL11, RSL1D1, PPM1L, BTBD9, STRBP,
TPM4, ERBB3, MACO1, GATA3, PIK3R1, FASN, TAX1BP1, MCM9, CCSER1, IREB2, RPS24, HNRNPUL1, TSEN2, SLC24A3, UBA52, GFRA1, NOS1AP, IRX3, CCT2, GANAB, SNX3, TMEM178B, VTI1A, DCAF1, HADHA,
TTL, ARID4B, CNKSR3, USP34, MKLN1, RNGTT, TSC22D1, CTSD, EPHA4, MRPL20, SSBP2, ITPK1, DPM1, VPS13D, RUVBL2, SLC2A13, RSU1, KMT2E, SLC35E3, VAC14, LMF1, SHTN1, MED6, PRAG1, LMNB1,
BIRC6, IGFBP4, EPB41L5, AGAP1, POTEF, CXXC5, JAK1, MAX, MSI2, MPG, SUPT3H, LCLAT1, MYO1E, SET, SHANK2, UBE2D3, AIG1, FLNB, IARS1, PIP4K2A, ATXN7L1, COP1, FZR1, KAT6A, PFKFB3,
TRPS1, WWP1, SLC25A3, FOXN2, MBD5, UBR5, MRTO4, ZNF518A, RACGAP1, DNAJB6, STARD13, NCOR2, FKBP4, RALY, TNPO2, EVL, ZNF407, MACF1, SKA2, CHST15, SREBF2, ENOX2, CTBP2, LRRC58, GPBP1,
LARGE1, TEAD1, CCDC186, TIAM1, HSP90B1, PTBP1, MICU2, IGF1R, ANKMY1, TTC27, NHSL1, ETF1, SAPCD2, ICE1, SFXN2, TXN2, HNRNPA2B1, CBX3, PTPRS, AP1G1, ZNF33A, PKN2, FOXO3, DENND1A, PSME4,
PMM2, NTAQ1, WWOX, CELF1, CLDN7, CUX1, RAP1GDS1, ZMYND11, TRUB2, NRG3, TRAPPC8, RGS17, TMEM164, NUP210L, BICDL1, AMFR, ZHX2, TMED3, STT3B, DHX9, BMPER, UGCG, PRPF6, PLEKHA7, DIP2B,
MRPS23, LMBR1, KIAA1958, GNA13, ESR1, HDAC2, LRIG1, HERC4, RYBP, GREB1, MYH9, USP13, XPO5, NRCAM, DTNA, SETD1B, DYRK1A, RARA, MED13L, EPHA6, SAMD12, AKAP8L, GOLGA2, EHBP1, CENPF,
ASAP2, CSE1L, RMND1, PARD6B, TBCD, SPG11, SNRNP70, ATXN2, RPL35, TPRN, ATG7, YWHAE, SLC19A2, SNX5, VWA8, MAST4, GPS2, SLC35H1, E2F6, MBOAT1, PDIA4, SCARB1, PLCB4, LAMP2, ZFHX3
